# BRD-K34590335

Organism: Homo sapiens
Source: Harmonizome dataset LINCS L1000 CMAP Chemical Perturbation Consensus Signatures
Set type: small molecule perturbation
Association: gene-small molecule associations by differential expression of gene following small molecule perturbation
Measurement: gene expression by L1000 assay

Increased expression (284):
ACP2, SIDT2, PICK1, MTG1, LRCH4, TUT1, RANBP3, NF2, PTPN18, ZMIZ2, CTRL, CHMP6, HTT, ZNF142, GPR137, CROCC, PHLDB1, R3HDM2, NUDT18, ARFGAP2, STRADA, TBCD, SRRT, PTCD1, SEMA4C,
GIT1, MGRN1, ZNF592, TXNRD2, B4GALT2, NELFB, CTDSP1, ATP13A1, CLBA1, TMEM127, FAM53B, C6orf47, LRP1, INTS1, HACL2, EIF2B4, SFXN3, GDAP1L1, AGAP2, SOBP, HCK, HNRNPUL1, XPNPEP1, MEPCE, MYO19,
MRM1, CUZD1, NCKIPSD, IP6K1, APC2, S100A5, TELO2, RECQL5, TACC3, TOP3A, DDX54, RNF121, XPO6, PLCB2, MAEA, CELA2A, UBN1, DCTN1, CNOT9, PIGZ, FRAT2, LZTR1, NLRX1, CUL9, ZNF629,
PPP2R5D, GPAA1, FASTK, VARS1, CHRNA10, RNF126, CELA3B, TLE6, ZNF282, TBC1D10B, TEX261, NAA60, SMARCD1, AURKAIP1, MAN2C1, PA2G4, CTDP1, PALM, DDRGK1, ZNF444, FKBP6, AGO1, NKIRAS2, REEP4, ZNF446,
PGAP3, USP19, DOLK, PCDHB6, BCORL1, GRIK4, R3HCC1, PANK2, PCDHB13, SNRNP70, GTF3C1, NDST2, ZDHHC18, PCDHGB4, CCDC9, DDX42, CFAP410, COASY, TMEM132A, SLC16A8, ZBED1, CCNF, SLC19A1, HOXC5, BEGAIN,
STARD3, INTS5, PDS5B, GHSR, KCNG2, H2BC13, PPP2R2D, GYG2, ACACB, MSL1, ERBB2, CHAF1A, GSDMD, MMP17, SORBS3, DHRS11, ZNF589, CHRNB2, SLC2A8, KLHL22, C1orf35, TRAM2, ZNF358, SEMA6B, CLN6,
ZNF839, CELA2B, MCM7, TUBGCP2, C1orf216, PGAP2, ADGRG3, FSCN1, SGTA, SSH3, PTGES2, SETD1A, RCC1L, AFG3L2, GAA, YLPM1, GPR153, ZCCHC24, ASIC2, ZSCAN2, FASTKD4, VRTN, G6PC3, DNAJC11, GON4L,
WRAP53, MPHOSPH9, PLPPR3, B3GNT4, TTLL5, TBC1D22A, HCFC1, VPS9D1, MOK, C14orf93, INS, PAQR4, INTS15, PCDHGA9, SPHK2, BRD9, PTBP1, IKBKG, SNAPC4, ANPEP, RECQL4, B9D2, TWF2, CPTP, ABCA7,
CCL18, MSRB1, RABEP2, CCHCR1, PRPF19, IQCC, PLA2G7, PGLS, GCN1, DAPK3, RHOT2, ZNF672, POLD2, KCTD17, TCF25, ACR, HNRNPM, CDK5RAP2, PIP4K2C, RPRD2, DNAJB12, MNMIP1, KRI1, APOL2, GNL1,
OGFOD2, TSSC4, NECTIN2, AAR2, IMPDH1, SIK3, SLC68A1, RNPEPL1, EGLN2, ZNF692, SNRNP35, KCNA10, SGF29, RETREG3, MBD3, ABCC10, FBXW4, AGBL2, GBF1, PLCH2, C11orf68, PIK3CB, FAAP100, DNAAF8, SLC15A1,
AKT1, CNMD, TRAIP, SLC22A17, SLC5A2, F11R, SLC29A3, FSCN2, CIRBP, WWP2, FAHD2A, CMTR1, THOC5, ZNF771, FAM182A, DGCR5, OGFR, P3H1, NADK, TJAP1, NUP93, ZMYM3, PEX14, FURIN, CHERP,
MCMBP, NPAT, THOP1, PEX10, SLC52A2, SH3GL1, SLC39A1, CHAF1B, RPS9

Decreased expression (137):
OGT AFF4 CD164 DNAJB9 IFNGR1 TAF9 PARVA CDKL3 GEM HSPA13 HSPA9 MORC4 ELL2 CANX CHORDC1 GOLGA5 CLDND1 RPRD1A CNN3 ARL1 VLDLR CD69 ACSL4 DLG1 YRDC
TMED7 TAF7 PRKAG2 RIOK3 CDK7 NFIL3 ARK2N CYB5R4 HIPK3 ITGA2 TSLIG2 SLC38A2 PAM TMEM50B OAT RBBP4 MAP3K2 PDCD10 CEP15 DCTN4 DNAJA2 TMED5 DYRK3 MOXD1 SKP1
UBA6 CCDC68 ZNF614 PLAT SELENOF GAPVD1 AK2 PLAC1 SCIN SMAD5 ERO1A HSPA4L SNX16 EDEM3 CLINT1 ATF6 RBBP5 YPEL5 SAR1B UBXN4 AMPD3 CNIH1 MREG COMMD3 SERPINB8
LOC730101 MED21 PDLIM3 PLEK2 RAP1A LAPTM5 AGO3 ARHGDIB GLRX ATG10 TBC1D9 TRMT11 LARP6 HBP1 ABCD3 PDE1C SERINC1 RYK PIK3CA ME1 SH3BGR MTHFD2L SRGN CCDC28A TSPAN6
ADGRF5 GABPA HSPA4 MYO1B AUH DDR2 MYL12A TIMP3 TNFSF15 COMMD10 IRF8 TSC22D3 ZNF23 MAPKAPK5-AS1 PEX13 MATR3 AHR RCAN1 HACD3 HSD17B6 RSL24D1 ATP10D PJA2 CRYZ PREPL
RHOH TMOD3 RAP1GDS1 DYNLT3 SLN SLC9A7 MOB4 CHMP5 TMED10 BNIP3L NEK1 GALNT7
